IP6K3
Homo sapiens, Harmonizome dataset LINCS L1000 CMAP CRISPR Knockout Consensus Signatures

inositol hexakisphosphate kinase 3 (NCBI Entrez Gene Database, 117283)

Link: https://ncbi.nlm.nih.gov/gene/117283
Set type: gene perturbation
Association: gene-gene associations by differential expression of gene A following perturbation of gene B
Measurement: gene expression by L1000 assay

Increased expression (250):
CXCL14 SERPINB6 IGFBP2 CRYBG1 TFF1 RAB25 HOPX HTRA1 FERMT1 SERPINB3 ADIRF TNNT1 SLC6A8 THBS1 CDCA4 ERAP2 SKAP2 PCTP KLK10 LPCAT1 PI3 SDC1 SEL1L3 ECM1 GMDS
FSCN1 XPO7 UBE2G2 CD52 PSME1 KLK11 BIRC5 IMPA2 CHST15 LY6D S100A14 PTK6 RHCG SLC44A4 HPRT1 NIP7 STOM L1TD1 SERPINB4 BAMBI FGFBP1 SLAMF7 PLK1 EAF2 GBA3
TFF3 JPT1 TSPAN13 DCXR NPIPB3 COG7 EFEMP1 SLC1A1 NPRL2 RASGRP1 BIRC3 PALLD RBM3 HSDL2 AMD1 RPS5 IER3IP1 S100A7 IMPDH2 VNN1 C1R PRDX4 HEATR1 CYP3A5 RNASET2
SLC25A37 ADAM28 CARHSP1 SEPTIN11 SIVA1 FABP4 PRDX2 RUVBL1 KLK8 LAGE3 CA2 CBR3 IL15 RPA2 SCD CASP1 TMEM14B FST CCDC85B DES WNT5A ANKS1B GPX1 MRPS16 RPP14
F2R TRIM16 CFD NQO2 CYB561 ALCAM GYPC GZMA SORD DAXX EPHA1 CEACAM5 POU5F1B LARS1 MALL CXCL12 BPHL PDZK1IP1 GLRX5 PSIP1 PTPRZ1 RMND1 CD59 IVL KRT13
TCN1 SLC27A2 NAT1 LTBP1 MDFIC MSMO1 PRKAR2B CA9 FXYD3 CRIP1 RBM38 S100A9 UGT2B15 ANXA10 ALDH5A1 GTF2H3 HILPDA SET MME KLK12 CLCA2 SPRR1A HSD11B1 CILP HSD17B8
EIF5A ECI2 AKR7A3 SERPINE2 HMGB3 GLB1 TSPAN1 ASF1B C1S COX15 FBXW2 NIPSNAP1 ATG5 POU5F1P3 F2RL1 GSTZ1 ADH5 MYBL2 KLK13 GPX2 ID3 POLE3 FGFR3 GLO1 TOX3
MYBL1 SERPINB9 NDUFB7 TSEN2 CD9 SERPINB5 MED6 MB FLNA CRK NETO2 FZD5 GUSBP3 CYB5A NLRP2 DEPP1 LIG1 SERPINB1 COMP CSTA MRS2 ESRP1 KAT7 DLGAP5 NUSAP1
PPP3CA TMPRSS11D DSG3 DALRD3 FPGS NANOG SLC25A1 BHMT IRF6 PECR H1-10 SPRR1B PRKCQ IL7R ZNF185 RPL29 BTK SPON1 SHCBP1 AMMECR1 TRMT2B CENPX METRN RLIG1 TMEM14A
SMARCD2 GZMK CASP7 AKR7A2 SLC15A2 TM7SF2 PIP4K2B ABLIM1 AHNAK2 S100P GATD3 RAMP1 AK4 LGALS1 SIRT5 JADE2 ARHGEF10 CAMK2N1 TPM2 ATP10B XK HADHA RNASEH2A NARF COQ8A

Decreased expression (249):
GNAS, GRIA2, PCNA, POSTN, EGFL6, PEG10, SNAP25, GPC3, TM4SF1, DCLK1, BTBD3, CHI3L2, NEFM, IL6, LUM, SOX9, BRD4, REEP1, CPB1, DYNLL1, GOLGA8A, GNA11, SOX11, ST18, ADGRL2,
ADGRF5, MAP1B, BEX1, TPPP3, SERPINA1, PCDH9, USP47, BRD2, COL9A2, PLXND1, TRIB3, ANKRD11, LIMCH1, ANKRD10, FNDC3B, EXT1, KRT23, BAZ2B, FOSB, WSB1, MICAL2, GADD45A, PLIN2, RGS5, TTLL7,
LTF, CDKN2A, KIF5B, PDE10A, CITED1, KRT18, LGR5, THSD7A, GAB2, ESF1, AKR1C2, ASNS, CHI3L1, ZNF281, GABRE, G0S2, SLIT2, CHGB, ANXA3, RTN1, MPPED2, PCP4, LOC283683, ATP1B3, MT1M,
NIT1, MMP2, SLC19A2, KCNK3, LRRFIP1, DNAJB6, DACH1, SOS2, TGFBI, CYP4B1, LARP6, KCTD14, HCRTR1, DEPTOR, AGAP1, FRY, S100A11, CTSL, ANK2, SYT11, TNFRSF21, CADM1, APOD, PTN, HSPA1A,
CYTL1, KRT7, TRIO, XPNPEP1, EGR1, PLCB4, NMNAT2, MAN2A1, MGP, CFB, KIF1A, GSK3B, SCGB1D2, FGG, MTUS1, AZGP1, NPC1, CD200, STC2, DDAH1, SNAI2, MCM2, LGALS8, GPX7, CHKA,
DOCK9, NAV2, TIMP1, STMN2, ALAS1, VLDLR, DST, ATF3, SLPI, CHST2, TAC1, MAP7D1, ELF5, PFDN2, SLC46A3, SLC7A1, GNG11, EIF6, MAPK6, ZNF43, HMOX1, CHD7, ZNF148, NBPF10, CUX1,
ARMCX1, KDM3A, VTCN1, COL3A1, MS4A3, INSR, SMARCC2, COL6A1, SENP6, FRS2, LRRC17, COL4A5, NEFH, EFHC1, ARF3, FZD6, PHACTR2, ASPN, PPP1R15A, MAGEA3, RRBP1, OPN3, PJA1, NBEA, GLRX2,
APBA2, NIBAN1, OXTR, RGS16, CREB5, ANK3, SLC2A3, RBCK1, SNX7, STAM, PANK2, TENT5A, ITM2A, PMP22, BBX, SIDT2, ADAM22, SMAD7, GGH, CTSZ, SLC2A6, PON3, TRPS1, CLGN, B4GALT1,
ZNF91, ALOX5, ARG2, SPRY2, PELO, EDIL3, ZIC1, CXCL8, ARHGAP29, EIF4G1, FAM110B, DDR2, SETBP1, CAMTA1, MAP9, PDPK1, NCAM1, RXYLT1, NCOA3, SCD5, NFASC, USP13, ABAT, IFRD1, IDH3B,
LYST, MYO10, FKBP1A, SOBP, TFPI2, ZBTB38, SLC20A1, CSRP1, PNN, JMJD1C, EPB41L3, SIK3, DRAP1, NCALD, DNAJC3, NAA15, CES1, SLC25A36, PIP, UVRAG, PICALM, CHD9, RELB, HERC2
